Organism: Homo sapiens
Source: Enrichr library LINCS L1000 Chem Pert
Set type: genes differentially expressed after treatment with a drug or compound
Resource: https://clue.io/

Up-regulated or higher (88):
ADAP1, ADCY9, AHCYL2, AKIRIN2-AS1, AKR1A1, ALOX5AP, ANKRA2, APIP, APOE, ARHGAP19, ARID3B, ATP2B1, ATP5F1E, ATP6V1F, BCKDHB, BCL6, BEX4, BPHL, BTF3P11, C6orf62, CCDC15, CCDC33, CDT1, CLCN7, CYP2A7,
CYP46A1, DACT1, DCTD, DDB2, DGAT1, DTNB, EFCAB11, EFNA5, EPAS1, ESR1, FAM234B, GNA15, GNL3L, HIGD1B, HNRNPL, IFT81, IL13RA1, IL27RA, ITCH, ITM2B, KAZALD1, KCNQ2, KCNQ3, KIF5C, KLHL9,
KPNB1, LDLR, LHCGR, LMO4, MARS1, MBD3, NASP, NOL3, NOTCH1, NR0B2, NR4A2, NRSN2, OGG1, OR7E47P, PIGF, PKP3, PLEKHH3, PLS1, PROM1, PTMA, RASGRF1, RASL10A, SIGLEC8, SPICE1, SPIDR,
TBXA2R, TDRD3, TGM1, TMEM109, TP53BP1, UCP3, UTP14A, XK, XPNPEP1, ZNF329, ZNF365, ZSWIM8, ZWINT

Down-regulated or lower (49):
AIMP2 AKAP8 BLMH CASP3 CDHR1 CFLAR COL19A1 COL6A1 CRHR2 DRAP1 EDA EIF2B3 ERBIN ERLIN1 EYA2 FAM50A FGA FGFR1 HINT1 ITGB5 JUN KXD1 NNT PDE4DIP PHKG2
POLR1HASP PTK2B RFC2 RSU1 SH3BP5 SLC19A4P SMYD3 TOP2A URI1 ZNF787 ZNF79 ZNF839 ZNF84 ZNF93 ZNHIT1 ZNHIT3 ZNRF4 ZP2 ZPBP ZRSR2 ZSCAN12 ZSCAN16 ZYX ZZEF1

Gene list: CPC006 SKLU1 6H-quinacrine dihydrochloride dihydrate-10.0
